# SB-205607

Organism: Homo sapiens
Source: Enrichr library LINCS L1000 Chem Pert Consensus Sigs
Set type: genes differentially expressed after treatment with a drug or compound
Resource: https://maayanlab.cloud/sigcom-lincs/#/Download

Up-regulated or higher (246):
TBL1XR1, ARHGEF7, ETV5, CITED1, TUBB2A, SPRED2, SERPINB9, PALMD, COCH, PIK3CA, NAGK, LAMP3, CADM1, PHF11, MT1F, PTPN4, PLAAT1, DBI, FADS1, KRT14, SSPN, CDK14, MGA, ACTG2, OAS1,
UCP2, UBAP2, DLG5, GABRP, ADNP, ALOX5, ZBTB20, PPFIBP2, ADAM10, CYP26B1, KCNN2, GSTT1, RPIA, ADCY1, ZKSCAN1, MTCL2, LGALS3, TNFSF4, BET1, SLC2A5, FZD7, TP63, OAS2, IFNAR2, CPNE1,
GSPT2, LUM, VEGFD, MT1X, TRIB2, CTNND1, PGAP1, TNFSF10, STON1, MAMLD1, RNF167, ACD, CDH2, PLK1, HERC6, CHD9, E2F5, FABP7, CEACAM5, GNG4, HOXA10, SCGB2A1, GJA1, SPARCL1, COG2,
CD9, CRABP1, ST18, PRKD3, BAZ2B, MT1HL1, MAVS, MTUS1, IFI44L, SLC1A3, PBX1, SNX11, MGP, ALDH1A1, TIAM1, TMEM223, SH2B2, SPRY2, EIF2S2, FZD2, APOD, MID1, SAMD4A, FMO2, ZNF124,
NBEA, GATAD1, PDGFA, RPL36, OFD1, FEM1B, HOXB2, PTN, RREB1, ELOVL2, SCD, AQP3, ADH1B, RAB15, AOC1, IDH1, FAM169A, KCNMB1, HSPA8, DNAJC12, CSRP1, PTCH1, NPIPB3, BHLHE41, CHD7,
FZD10, DACH1, TBC1D4, TTC17, TUBB2B, PLPPR1, IFI6, FRZB, FXR1, TBC1D31, KANK1, DUSP4, SEMA5A, NEDD9, CYP4B1, NLK, SOBP, MNAT1, PHKA1, PRPF4, DNAJB1, PLA2G4A, GREB1, POMZP3, FZD5,
ATP6V1D, BPHL, ST6GAL1, PCOLCE2, CAST, SEPHS2, MSMB, INAVA, PCNA, TMSB15A, TNC, CENPE, ABLIM1, CCNF, HMG20B, CES2, CCL8, USP18, NOP53, ZC3H4, MRPL34, RANBP6, RSAD2, NRN1, NKX3-1,
TRIM29, ARHGAP32, UPK1B, NIF3L1, MAT2A, TFPI2, SPOCK1, KRT17, CANT1, DEFA5, KDM6A, SYT1, GPATCH8, DAAM1, GSDME, CAT, LPP, RPL35A, DHRS7, SRC, NTS, APBB2, NEUROD1, MMP10, SETD5,
MRPS16, EFR3A, TMEM135, FKBP1B, RPL12, HLA-DOB, ITGA3, PFN2, CAMK2N1, ALDH1A2, PMP22, TCF4, CRABP2, TFAP2C, MEIS1, ISG15, FABP4, DTX4, ZNF652, RPL10A, SLC6A14, CXCL10, TCEAL9, LSM2, GPRC5B,
PHF20, EIF2AK3, POLR1D, TNS3, PUDP, HOPX, ADAMTS5, CHGB, SNRPG, KAT6A, PTPN3, ARL5A, MAGEH1, GAS1, SCGB2A2, SCGB1D2, GNAS, TPD52, NR2F6, ALOX15B, TSPAN1

Down-regulated or lower (244):
ABCB1, ABCE1, ABHD4, ACAT1, ACTC1, ACTN1, ACTN2, ADAMTS1, ADD3, AGPAT2, AK1, ALCAM, AMPD2, ANKRD28, ANXA10, ANXA3, AREG, ARG1, ARPC1B, ARPP19, ASPH, ATP2A3, ATP2B1, AZGP1, BAG3,
BICC1, C2CD2, C4BPB, CA2, CAP2, CASP1, CAV2, CAVIN1, CAVIN2, CCN1, CD34, CD69, CD81, CD99, CDA, CDC20, CDC25B, CDC45, CDC50A, CDKN1A, CHPT1, CKB, CKM, CLDN5, CLIC4,
COL4A2, COL6A2, COPS8, COQ8A, CRBN, CREB1, CRP, CTRB2, CTSZ, CXCL12, CXCL8, CYCS, CYP46A1, CYTIP, DCTD, DDR2, DDX3Y, DLC1, DLD, DMXL2, DSP, DUSP1, EFNB2, EGFR, EGR1,
EGR3, EIF1AY, EIF3B, EMP1, ENO1, ENO2, EPCAM, EREG, ESYT1, ETS2, F3, FCN1, FGF13, FOXF1, FPGS, FTH1, G0S2, GABRA2, GADD45A, GCA, GLRX, GLS, GNAI3, GOT1, GPA33,
GPR88, GRSF1, GUCY1A1, GYS1, HAMP, HLA-DRB1, HMGB2, HMOX1, HOMER2, IARS2, ID1, ID3, IER2, IGFBP4, IGFBP6, IL1R2, IL6ST, IL7R, INHBA, ISL1, ITGAM, JMJD6, JUNB, KDM5D, KIAA0753,
KLF2, KLF6, KRAS, LCN2, LEPR, LGALS8, LSR, LXN, LYZ, MAD2L1, MAP1LC3B, MAP4K4, MAP7, MAPK13, MBNL1, MBP, MCL1, ME1, MLF1, MMP9, MOCOS, MOCS2, MRPS2, MYB, MYL1,
NAMPT, NBPF10, NCF4, NEFM, NR4A1, NRP1, NSDHL, NUPR1, ODC1, OGDHL, OGFRL1, PDE2A, PDE4DIP, PENK, PER1, PEX6, PFKM, PGAM1, PGGHG, PHLDA1, PINK1, PIP4K2A, PITRM1, PITX1, PKP2,
PLEK2, PLK2, PLOD2, PMPCA, PPID, PPIF, PPP2R5E, PRPH, PSMD10, PSMD6, PSME1, PTP4A1, PTS, PTX3, PXMP2, PYCARD, QDPR, RAD23B, RASSF1, RBM34, RCAN2, REEP1, RFC2, RGS1, RIOK3,
RPS4Y1, RTN3, SAMSN1, SCG5, SDC2, SEC63, SELENBP1, SERPINE2, SLC2A3, SLC75A1, SLIT2, SRP72, STAB1, STK10, STMN1, STMN2, STUB1, TARP, TCN1, TFPI, TGFBI, TGFBR2, THBD, THBS1, THEMIS2,
TIMP3, TMEM123, TNFRSF11B, TNIP1, TNNI2, TNNT1, TRAF3IP2, TRH, TTN, TXNIP, TXNRD1, TYMP, UBE2N, UBE3B, UGT2B28, UNG, VAT1, VNN1, WDTC1
